Organism: Homo sapiens
Source: Enrichr library LINCS L1000 Chem Pert
Set type: genes differentially expressed after treatment with a drug or compound
Resource: https://clue.io/

Up-regulated or higher (49):
- RBM15B (RNA binding motif protein 15B)
- ATP6V0E1 (ATPase H+ transporting V0 subunit e1)
- UNC93B1 (unc-93B1 regulator of TLR signaling)
- ZNF83 (zinc finger protein 83)
- LAMB4 (laminin subunit beta 4)
- ALG8 (ALG8 alpha-1,3-glucosyltransferase)
- CCDC22 (CCC complex scaffolding subunit CCDC22)
- ASRGL1 (asparaginase and isoaspartyl peptidase 1)
- ZNF821 (zinc finger protein 821)
- GYS1 (glycogen synthase 1)
- HEMK1 (HemK methyltransferase 1, mitochondrial release factors N(5)-glutamine)
- UBQLN2 (ubiquilin 2)
- OPRM1 (opioid receptor mu 1)
- SLC26A1 (solute carrier family 26 member 1)
- EPS8 (EGFR pathway substrate 8, signaling adaptor)
- ZNF148 (zinc finger protein 148)
- SNCA (synuclein alpha)
- CYP2W1 (cytochrome P450 family 2 subfamily W member 1)
- CAP2 (cyclase associated actin cytoskeleton regulatory protein 2)
- CDH3 (cadherin 3)
- FLNA (filamin A)
- ADH5 (alcohol dehydrogenase 5 (class III), chi polypeptide)
- MTERF3 (mitochondrial transcription termination factor 3)
- PLCE1 (phospholipase C epsilon 1)
- CBLL1 (Cbl proto-oncogene like 1)
- ATAD2 (ATPase family AAA domain containing 2)
- GRID2 (glutamate ionotropic receptor delta type subunit 2)
- KIF5C (kinesin family member 5C)
- CCL25 (C-C motif chemokine ligand 25)
- FLT1 (fms related receptor tyrosine kinase 1)
- HTR5A (5-hydroxytryptamine receptor 5A)
- SMNDC1 (survival motor neuron domain containing 1)
- ASAP2 (ArfGAP with SH3 domain, ankyrin repeat and PH domain 2)
- XK (X-linked Kx blood group antigen, Kell and VPS13A binding protein)
- ADGRG1 (adhesion G protein-coupled receptor G1)
- HSD17B11 (hydroxysteroid 17-beta dehydrogenase 11)
- PAX4 (paired box 4)
- DTL (denticleless E3 ubiquitin protein ligase adapter)
- PTK2B (protein tyrosine kinase 2 beta)
- MLEC (malectin)
- DMWD (DM1 locus, WD repeat containing)
- AKAP13 (A-kinase anchoring protein 13)
- THAP11 (THAP domain containing 11)
- FERRY3 (FERRY endosomal RAB5 effector complex subunit 3)
- CYP4A11 (cytochrome P450 family 4 subfamily A member 11)
- JUN (Jun proto-oncogene, AP-1 transcription factor subunit)
- MNAT1 (MNAT1 component of CDK activating kinase)
- L1CAM (L1 cell adhesion molecule)
- TMT1A (thiol methyltransferase 1A)

Down-regulated or lower (21):
ABHD2, ASAP3, BHLHE40, CADM4, CCDC40, CCND3, CEP135, CLDN11, COL10A1, DAXX, DNAJC1, EGFR, ESRRA, EXOC3, GAPDH, GNAS, HBS1L, HNRNPL, HROB, OXCT1, STAT5B

Set: CPC018 A375 6H-rottlerin ncgc00025228-11-10.0
